# Dlx5 Deficiency mouse GSE22381 sample 383

Organism: Mus musculus
Source: Enrichr library Gene Perturbations from GEO
Set type: genes differentially expressed after knockdown, knockout, mutation or overexpression of the named gene
Resource: http://www.ncbi.nlm.nih.gov/geo/

Up-regulated or higher (193):
Blvrb, Slc4a1, Cldn22, Ift74, 9530046B11Rik, Ngrn, Hook1, Taf6l, Lyrm7, Asns, Dpy19l4, Tab3, Esf1, Sorcs2, Ctse, Cbln1, Vtn, 4930422N03Rik, Alad, Kcnq1ot1, Pla2g12b, Psma8, Zbtb41, GM20120, 8430426J06Rik,
Tnxb, Gm14434, Zfp711, Elavl4, Actn3, Lyzl1, Smpdl3a, Hbb-bh1, BC028789, Prkag2os1, Zfp605, Pgf, Hal, Hbb-y, C130098B18Rik, Rwdd3, H2al3, Acrv1, Gypa, 9030425P06Rik, H2ac23, Adamts15, Gsdmcl2, Kcnn4, A430108E01RIK,
Lhx1os, Pcm1, Ackr3, A330094K24Rik, Gm12264, A330048O09Rik, 4921521D15Rik, Acp5, Naalad2, Foxn1, Lhx1, Hba-a2, Zfp748, Bmp6, Nol8, Zfp160, Jade3, Fhl5, St8sia6, Asb17, Syce1l, Nefm, Tal1, Thoc2l, Chac1,
Mpo, Vmn1r54, Ppp1r1c, Amph, Kel, Hba-x, Hemgn, Arhgef3, Chm, Klf1, Shisa2, 2610008E11Rik, 4930434B07Rik, Alas2, Arfgef3, Pdzk1ip1, Mkrn2os, Vwf, Kcne3, Mki67, Phxr1, Ahsp, A030001D16Rik, Gm20747, Zfp955a,
Dcx, Gm14326, Hmgn5, Pantr1, Cep290, Art4, Cenpe, Nlrp5, Gm94, Akap6, Gm17066, Klk5, Mt2, Izumo3, 1700110K17Rik, Pcdhb1, Dlx5, Tcstv1a, Epor, AI504432, Ptpn4, Tdrd5, Tmem163, Eif2s3y, Hsd3b6,
Tmem35a, Cndp1, Pf4, BC048679, Ermap, Was, 4930474N09Rik, Icam4, Malsu1, 2210418O10Rik, Zfhx4, Ncf4, Antxr1, Emx2, Brwd3, Drd2, Osbpl5, Gata1, Mtarc1, Crnde, 4930466K18Rik, Pou4f1, Tmem176b, A930036K24Rik, Mrpl22,
AU044157, Dusp22, Gm7969, Aldh1a3, D2Ertd295e, 2610021A01Rik, Vwc2l, Rhd, Tmsb15a, 2810455D13Rik, Sh3gl3, Ca2, Clrn1, Gfi1b, Megf10, Fam107a, Zfp119b, Pgcka1, AI503316, Tppp, Ppbp, 4930406D18Rik, Gm4076, Ifit2, AI956758,
Sprr2h, Cdkn2b, Ofd1, Cnmd, 4933415E08Rik, Rccd1, Cpm, Dek, Gm19696, Dync2h1, Tpr, Padi2, Cldn13, Zfp619, A430102J17Rik, Hbb-b1, Slc30a10, Hmgb4

Down-regulated or lower (407):
1110019D14Rik, 130004C03, 1700095A21Rik, 1700100M05Rik, 2010315B03Rik, 2200002D01Rik, 2310030G06Rik, 2410024N13Rik, 2810043O03Rik, 3100002H09Rik, 3110001I22RIK, 4732416N19Rik, 4930509E16Rik, 4933411D12Rik, 4933417C20Rik, 4933431E20Rik, 5033430I15Rik, 5730409L17Rik, 6030422H21Rik, 6720422M22Rik, 9430027B09Rik, 9530082P21Rik, 9630010G10Rik, A630072M18Rik, A730054J21Rik,
A830021M18Rik, A830091E24, Abcc4, Abhd3, Acot10, Adamts19, Agl, AI413582, AI662501, Akr1b10, Akr1b8, Aldh1a1, Aldh1a2, Aldh1a7, Aldh3a2, Alg6, Alox8, Alpk2, Ano9, Aox4, Apcdd1, Apobec2, Apobec4, Arf2, Atp10a,
Atp23, AU014972, AU019752, AU021092, AW050198, B930098A02Rik, Bach1, Bach2, Bambi, BC048507, Bdh1, Blvra, Bmp2, Bmp4, Bmper, C030008P14Rik, C030009J22Rik, C130046K22Rik, C430042M11Rik, C76798, C78516, Ca4, Cacna2d3, Carmil1, Casp8,
Catsperd, Cbln4, Ccdc112, Ccn2, Cd1d1, Cd200, Cdh1, Ceacam1, Cela1, Cers3, Ces1d, Cfap300, Cfap65, Chl1, Chrnb1, Cldn23, Cldn8, Clec4a3, Clic6, Cmbl, Cnr1, Cntn6, Cntnap4, Col11a1, Col11a2,
Col14a1, Col4a5, Col5a3, Cox7a1, Cpa6, Cped1, Cpne8, Cracdl, Crim1, Crip3, Cryab, Cybrd1, Cyp46a1, D230044B12Rik, D2Ertd173e, D530037H12Rik, Dct, Ddx4, Decr2, Defa31, Dguok, Diaph3, Dkk1, Dkk2, Dkk3,
Dmkn, Dnase1, Dnase1l1, Dner, Dnttip1, Dpp4, Duxbl1, Ebag9, Ebf4, Eci3, Efemp1, Ehhadh, Elf1, Elmo3, Eno1, Eno4, Enpp1, Ephb4, Fads2b, Fads6, Fam20a, Fam241a, Fap, Fbxl4, Fbxo11,
Fbxo33, Fgfbp3, Firre, Flot2, Fndc3b, Fos, Fosb, Fras1, Frem2, Frrs1, Fubp3, Fxyd3, Gas1, Gata3, Gbx2, Gdf10, Gfra3, Gk5, Gm10461, Gm14399, Gm17501, Gm17690, Gm19325, GM19729, GM20249,
Gm32819, Gm3579, Gm4354, Gm9895, Gm9918, Gna13, Gpc2, Gstt2, Gstt3, Gtf2f2, H2-Oa, H2-T13, H2-T24, Hacd1, Hao1, Hapln1, Hdac8, Hfe, Hipk3, Hmgcs2, Hmx2, Hoxb1, Hps5, Hsd3b7, Hyi,
Ice1, Idi2, Ifitm3, Igfbpl1, Il18, Ildr1, Inha, Irf6, Irs1, Irs4, Islr, Islr2, Itga6, Itgbl1, Izumo4, Kcnc2, Kcne1, Kcnq3, Kctd12, Kera, Kif26a, Kif26b, Klf4, Klhl42, Krt19,
Krt23, Krt7, Lamb3, Ldoc1, LHFP, Lhx2, Liph, Lmo4, LOC624295, LOC640746, Lratd1, Lrrtm1, Lsamp, Lum, Ly6h, Lypd6, Lypd6b, Fez1, Man1a, Manba, Maob, Mei4, Mettl23, Mgll, Micall2,
Mid1ip1, Miga1, Mirlet7d, Mkln1os, Mkrn3, Mmachc, Mmp13, Mmp23, Msx1, Msx2, Myot, Myzap, Nalcn, Napepld, Nckap5, Nherf1, Nipsnap2, Nle1, Noct, Noxo1, Npdc1, Nptx1, Tec, Nrp2, Nuak1,
Nxf7, Nxpe4, Oas1a, Ogt, Olfm2, Otx2, Oxsr1, P2ry6, Pabir2, Padi4, Pag1, Paqr6, Parp14, Pawr, Pcolce, Pdk2, Pdlim2, Perp, Phactr1, Pitx2, Plekhd1, Pmel, Pnkp, Pof1b, Pon3,
Ppm1j, Ppp1r36, Prdm1, Procr, Prox1os, Prss56, Pth1r, Pthlh, Ptn, Pmp22, Pygl, Rab26os, Rab33b, Radil, Rapgef2, Rasl11b, Rassf6, Rbl2, Rbm45, Rdh10, Rdh11, Rdh9, Ret, Rfxap, Rgs10,
Rmdn2, Rmst, Rnf135, Rnf6, Rpa3, Rpl31-ps20, Rprm, Semp2l2b, Sertad4, Sgk1, Ska3, Slc30a4, Slc35f3, Slc36a4, Slc38a4, Slc44a3, Smco4, Smim13, Smim5, Smpx, Snx7, Sorcs1, Sox17, Sox2, Sox2ot,
Sp8, Spag1, Spin2-ps2, Spink2, Spx, Srgap1, Ssh3, Sstr1, Stard8, Sting1, Svopl, Synm, Syt14, Taf1a, Tapbpl, Tent5a, Tgfb2, Th, Tha1, Thbs1, Thg1l, Timp3, Tle1, Tle6, Tmed8,
Tmem254, Tmprss5, Tnfsf13, Tor4a, Tspoap1, Ttr, Tubd1, Tulp2, Txndc16, Uap1, Ugt8a, Unkl, Ush1c, Usp18, Vit, Vnn1, Vwc2, Wnt5a, Xkr6, Xlr3b, Xlr4c, Zbtb4, Zfp382, Zfp473, Zfp7,
Zfp772, Zfp783, Zfp868, Zic1, Zic2, Sp2, Zscan18

Study: GSE22381
